Gene list: ORC1
Species: Homo sapiens
Database: Harmonizome dataset CM4AI KOLF21J CRISPRi Gene Perturbation Atlas
Description: origin recognition complex, subunit 1. The origin recognition complex (ORC) is a highly conserved six subunits protein complex essential for the initiation of the DNA replication in eukaryotic cells. Studies in yeast demonstrated that ORC binds specifically to origins of replication and serves as a platform for the assembly of additional initiation factors such as Cdc6 and Mcm proteins. The protein encoded by this gene is the largest subunit of the ORC complex. While other ORC subunits are stable throughout the cell cycle, the levels of this protein vary during the cell cycle, which has been shown to be controlled by ubiquitin-mediated proteolysis after initiation of DNA replication. This protein is found to be selectively phosphorylated during mitosis. It is also reported to interact with MYST histone acetyltransferase 2 (MyST2/HBO1), a protein involved in control of transcription silencing. Alternatively spliced transcript variants encoding different isoforms have been found for this gene. [provided by RefSeq, Jun 2010] (NCBI Entrez Gene Database, 4998)
Set type: gene perturbation
Association: gene-gene perturbation associations by differential expression of gene A following perturbation of gene B
Measurement: gene expression by RNA-seq

Increased expression (289):
IL19, C2orf66, ESR1, OAZ3, ABTB1, ANKRD1, GABRR3, SYCP3, CSTL1, NUPR1, PLEKHN1, CFAP43, ZNF536, REC114, TMIGD3, HBZ, RHOJ, GALR3, EBI3, SLC39A12, EGFLAM, CNR2, GP1BB, RAC2, EPOP,
PCDHGB6, CUBN, TRH, GPR52, OR52A5, IYD, UMOD, RASA4B, BTC, CRB1, PRODH2, BSND, TNNI1, SLC46A3, BTLA, NCF1, NIPSNAP3B, TM4SF20, OR10A3, SLC25A45, SH2D7, DPPA3, SPINK13, IL2RA, LGALS4,
CPLX1, FGF5, THSD1, LUZP2, MPP4, RNF39, RTP1, TTPA, KCNE4, CA10, DUSP10, VSTM2A, C19orf25, FOLR2, GPR20, TRIM74, STRA8, F7, EDDM3A, PERP, ARRDC2, EPHB3, SLC6A3, SPMIP2, SPATS1,
ELFN2, ALDOB, KY, RHCG, DUSP8, RD3, PLCZ1, HTR3E, TAF13, ARL14EPL, GATA2, EIF2S3B, GGTA1, GPRASP3, FAM240C, FAM240A, CSP2, LOC122526780, LOC124903372, LOC124902436, CFAP276, CBY2, PCARE, CFAP100, TAFA3,
AJM1, CCDC42, LGSN, GDF6, LIPC, ATP13A4, ZNF177, ISM2, MEP1B, NRN1, KLHL35, NCBP2L, NTRK1, SIX3, HLF, FOLR1, ZNF436, APOBEC3A, TRIM60, OR10AG1, FRK, CDSN, SLC12A3, PDE1B, BHLHA9,
TFEC, HAPLN2, OR11A1, TMEM236, SP140, OLAH, PARP3, OR9Q1, KRT222, GOLGA6B, AKNAD1, PCDHGA7, PCDHGA3, VWA3B, OR2F1, VWA7, DSC1, SEC14L4, SSC5D, BTNL8, BTNL2, IL13RA2, ALAS2, CABP7, APOB,
PCDHGB1, TFAP2A, KCNK9, ARHGAP20, MRLN, CSTA, CST1, ZCCHC12, SIAH3, DCDC2C, HMGB4, PLA2G2A, GBX2, CXorf58, ADRA2B, BTG4, LRRC24, LRRC26, FOXS1, CFI, CFH, CALY, PRAC1, FBXO47, GTF2A1L,
ZFP92, TEX11, ASTL, AGAP2, SERPINB3, NTN5, DLX5, PRSS37, CD27, ITGA8, PAG1, FCAR, PAGE2B, PATE2, FOXG1, ICA1L, TRAF3IP3, OPN1SW, OR56B1, RERGL, LRRC74B, TMEM86A, MST1R, SLX1B, ASAH2,
SNTN, GRAPL, ASCL3, OR52A1, MFSD6L, FGF8, NPR3, PSORS1C1, PRR15L, SCIN, THEM5, ARL16, ZMYND10, ASCL1, EXOSC6, MROH1, TOX2, ALDH1A1, PFN2, ULK3, WDR72, FCGBP, FRMD1, S1PR2, HCRTR1,
DDX47, NCR3LG1, ABCG8, LEFTY1, ACOT12, FDX2, OGG1, TAPBPL, MLIP, IRGM, SCARA3, BTBD7, RSPRY1, CAPZB, VPS13D, SERTAD4, GID8, TOR1AIP1, ZNF337, IGSF9B, GALNT2, POP1, UQCR10, LATS1, CBX2,
TXLNA, IFT57, PNPLA7, ZNF579, LRRC75A, TUBGCP5, PSPH, DCP2, GASK1A, DCPH1, TMEM260, FAAP100, SETDB2, MARVELD3, AAGAB, ENC1, CDK11B, CLIC1, GMPS, SLBP, MPG, ADGRG6, TMSB10, ZNF644, MINDY4,
TMEM132A, GFM2, MEAK7, MRFAP1, LRRC20, EIF2AK2, SCGN, AP1G1, LYPD3, OMG, RGS17, GPR141, LRIG2, KCNJ12

Decreased expression (120):
KLB PLEKHG4 OR2A7 SLC25A20 ZBTB7B SYT4 ZNF837 HAP1 IFIT5 MADCAM1 ICAM5 KIF19 C1orf146 SGMS2 IL17C GGN EIF3CL CYP2J2 AGT RHOXF2 CPNE5 MANSC4 TTC39B CXCL1 ZNF468
GFRA3 RSPH6A COLEC10 TP73 SULT6B1 RYR3 OVGP1 AKR1C1 ZNF34 DIABLO GABRD ACSL6 KIF3C TOP6BL ALS2CL TTC19 AMH PIP5K1C FCHSD2 NFIA PLPP3 SMIM36 CCDC191 C20orf204 ARPC5L
TAPBP OAF C1QTNF2 FICD PMP22 PILRA ZNF541 TNN RSPH10B2 RAB37 PRKD1 SLC7A9 RAB3B NHLH1 CCDC177 ZNF81 CUZD1 ZNF395 GLYATL1 LRRC58 HAUS3 ABTB3 REXO5 SKAP1 RIBC2
MFSD12 ZIC2 SF3B5 SIK3 GABRB3 ATPAF2 IGHMBP2 OTUD7A GRB2 UNC80 SMCO2 SNX30 HSD17B8 FGF12 GAN GNE CHN1 ZFP36L2 DENND6A LPAR4 INTU RLN2 FHOD3 GAR1 MRPL23
KHDRBS2 NBPF11 METTL17 OLFM2 TTL NRXN3 MALL IGFLR1 TMEM63B ING5 KIDINS220 FARP1 SDR42E1 ATN1 KCNK13 TRUB1 RNF185 RYK RBM34 HIPK2
